Organism: Mus musculus
Source: Enrichr library SysMyo Muscle Gene Sets
Set type: genes differentially expressed in disease samples or models against controls
Resource: http://sys-myo.rhcloud.com/

Up-regulated or higher (147):
- 1810044D09Rik (RIKEN cDNA 1810044D09 gene)
- Abcb1a (ATP-binding cassette, sub-family B member 1A)
- Acacb (acetyl-Coenzyme A carboxylase beta)
- Acad12 (acyl-Coenzyme A dehydrogenase family, member 12)
- Acss1 (acyl-CoA synthetase short-chain family member 1)
- Actr8 (ARP8 actin-related protein 8)
- Adipor2 (adiponectin receptor 2)
- Amotl2 (angiomotin-like 2)
- Anapc4 (anaphase promoting complex subunit 4)
- Aox1 (aldehyde oxidase 1)
- Ap3b1 (adaptor-related protein complex 3, beta 1 subunit)
- Apod (apolipoprotein D)
- Arhgap20 (Rho GTPase activating protein 20)
- Asb11 (ankyrin repeat and SOCS box-containing 11)
- Atg13 (autophagy related 13)
- Atp6v1h (ATPase, H+ transporting, lysosomal V1 subunit H)
- BC003331
- Btg2 (BTG anti-proliferation factor 2)
- Ca4 (carbonic anhydrase 4)
- Calr3 (calreticulin 3)
- Cat (catalase)
- Ccn1 (cellular communication network factor 1)
- Cdkn1a (cyclin dependent kinase inhibitor 1A)
- Cdo1 (cysteine dioxygenase 1, cytosolic)
- Cfh (complement component factor h)
- Clip1 (CAP-GLY domain containing linker protein 1)
- Clock (clock circadian regulator)
- Cnksr1 (connector enhancer of kinase suppressor of Ras 1)
- Comt (catechol-O-methyltransferase)
- Cp (ceruloplasmin)
- Crbn (cereblon)
- Ctsl (cathepsin L)
- Cyp1b1 (cytochrome P450, family 1, subfamily b, polypeptide 1)
- Cyp27a1 (cytochrome P450, family 27, subfamily a, polypeptide 1)
- Ddit4 (DNA-damage-inducible transcript 4)
- Ddrgk1 (DDRGK domain containing 1)
- Dhdh (dihydrodiol dehydrogenase)
- Dhx32 (DEAH-box helicase 32 (putative))
- Dnajc1 (DnaJ heat shock protein family (Hsp40) member C1)
- Dus2 (dihydrouridine synthase 2)
- Eapp (E2F-associated phosphoprotein)
- Eif3b (eukaryotic translation initiation factor 3, subunit B)
- Ephx1 (epoxide hydrolase 1, microsomal)
- Etfbkmt (electron transfer flavoprotein beta subunit lysine methyltransferase)
- Exosc1 (exosome component 1)
- Fam107a (family with sequence similarity 107, member A)
- Fbxo31 (F-box protein 31)
- Fmo5 (flavin containing monooxygenase 5)
- Gabarapl1 (GABA type A receptor associated protein like 1)
- Gabrr2 (gamma-aminobutyric acid type A receptor subunit rho 2)
- Gclm (glutamate-cysteine ligase, modifier subunit)
- Gm19439 (predicted gene, 19439)
- Gm4204 (predicted gene 4204)
- Golgb1 (golgin B1)
- Gpd1 (glycerol-3-phosphate dehydrogenase 1 (soluble))
- H1f2 (H1.2 linker histone, cluster member)
- Hbegf (heparin-binding EGF-like growth factor)
- Hectd1 (HECT domain E3 ubiquitin protein ligase 1)
- Hspa1l (heat shock protein 1-like)
- Il18r1 (interleukin 18 receptor 1)
- Inmt (indolethylamine N-methyltransferase)
- Khk (ketohexokinase)
- Kiz (kizuna centrosomal protein)
- Klhl22 (kelch-like 22)
- Las1l (LAS1-like (S. cerevisiae))
- Limd1 (LIM domains containing 1)
- Lncpint (long non-protein coding RNA, Trp53 induced transcript)
- Lsm10 (U7 snRNP-specific Sm-like protein LSM10)
- Luc7l2 (LUC7-like 2 (S. cerevisiae))
- Lyar (Ly1 antibody reactive clone)
- Mgst1 (microsomal glutathione S-transferase 1)
- Mllt3 (myeloid/lymphoid or mixed-lineage leukemia; translocated to, 3)
- Mmp3 (matrix metallopeptidase 3)
- Mt1 (metallothionein 1)
- Mt2 (metallothionein 2)
- Mxi1 (MAX interactor 1, dimerization protein)
- Myot (myotilin)
- Napepld (N-acyl phosphatidylethanolamine phospholipase D)
- Ndrg2 (N-myc downstream regulated gene 2)
- Nipbl (NIPBL cohesin loading factor)
- Nr1h3 (nuclear receptor subfamily 1, group H, member 3)
- Nsun2 (NOL1/NOP2/Sun domain family member 2)
- Nub1 (negative regulator of ubiquitin-like proteins 1)
- Nupr2 (nuclear protein transcriptional regulator 2)
- Oga (O-GlcNAcase)
- Omd (osteomodulin)
- Parp4 (poly (ADP-ribose) polymerase family, member 4)
- Pdk4 (pyruvate dehydrogenase kinase, isoenzyme 4)
- Pdpk1 (3-phosphoinositide dependent protein kinase 1)
- Phf7 (PHD finger protein 7)
- Pik3r1 (phosphoinositide-3-kinase regulatory subunit 1)
- Pir (pirin)
- Pla2g12a (phospholipase A2, group XIIA)
- Plin3 (perilipin 3)
- Plin4 (perilipin 4)
- Pnpla7 (patatin-like phospholipase domain containing 7)
- Ppip5k1 (diphosphoinositol pentakisphosphate kinase 1)
- Ppm1e (protein phosphatase 1E (PP2C domain containing))
- Prkdc (protein kinase, DNA activated, catalytic polypeptide)
- Prpf39 (pre-mRNA processing factor 39)
- Prxl2c (peroxiredoxin like 2C)
- Psmd11 (proteasome (prosome, macropain) 26S subunit, non-ATPase, 11)
- Psmd4 (proteasome (prosome, macropain) 26S subunit, non-ATPase, 4)
- Psmd7 (proteasome (prosome, macropain) 26S subunit, non-ATPase, 7)
- Pth1r (parathyroid hormone 1 receptor)
- Ptp4a1 (protein tyrosine phosphatase 4a1)
- Ptpn11 (protein tyrosine phosphatase, non-receptor type 11)
- Ranbp2 (RAN binding protein 2)
- Rc3h1 (RING CCCH (C3H) domains 1)
- Retsat (retinol saturase (all trans retinol 13,14 reductase))
- Rmnd5a (required for meiotic nuclear division 5 homolog A)
- Rorc (RAR-related orphan receptor gamma)
- Sema5a (sema domain, seven thrombospondin repeats (type 1 and type 1-like), transmembrane domain (TM) and short cytoplasmic domain, (semaphorin) 5A)
- Serpina3n (serine (or cysteine) peptidase inhibitor, clade A, member 3N)
- Sh3rf2 (SH3 domain containing ring finger 2)
- Sik3 (SIK family kinase 3)
- Slc27a1 (solute carrier family 27 (fatty acid transporter), member 1)
- Slc35f5 (solute carrier family 35, member F5)
- Slc39a8 (solute carrier family 39 (metal ion transporter), member 8)
- Slc43a1 (solute carrier family 43, member 1)
- Slco3a1 (solute carrier organic anion transporter family, member 3a1)
- Smc5 (structural maintenance of chromosomes 5)
- Snta1 (syntrophin, acidic 1)
- Spock2 (sparc/osteonectin, cwcv and kazal-like domains proteoglycan 2)
- Sqstm1 (sequestosome 1)
- Srrm2 (serine/arginine repetitive matrix 2)
- Sugp1 (SURP and G patch domain containing 1)
- Sult1a1 (sulfotransferase family 1A, phenol-preferring, member 1)
- Susd6 (sushi domain containing 6)
- Syt12 (synaptotagmin XII)
- Tango2 (transport and golgi organization 2)
- Tbce (tubulin-specific chaperone E)
- Tcf23 (transcription factor 23)
- Tecrl (trans-2,3-enoyl-CoA reductase-like)
- Tfcp2l1 (transcription factor CP2-like 1)
- Tfdp2 (transcription factor Dp 2)
- Tmem144 (transmembrane protein 144)
- Tmem38b (transmembrane protein 38B)
- Tmtc1 (transmembrane and tetratricopeptide repeat containing 1)
- Trim54 (tripartite motif-containing 54)
- Trim68 (tripartite motif-containing 68)
- Tspyl1 (testis-specific protein, Y-encoded-like 1)
- Wdr45 (WD repeat domain 45)
- Xpa (xeroderma pigmentosum, complementation group A)
- Ydjc (YdjC homolog (bacterial))
- Ypel3 (yippee like 3)
- Zfp346 (zinc finger protein 346)

Set: MGS975 Murine age9wk heart doxycycline treated v WT GSE59672
Study: GSE59672
